Bcr-Abl1 Decrease Atherosclerosis Coagulation GSE103908 3
Mus musculus, Enrichr library RNAseq Automatic GEO Signatures Mouse

Study: GSE103908
Set type: genes differentially expressed between conditions of a GEO RNA-seq study

Up-regulated or higher (250):
2310030G06Rik, Abhd17a, Acot1, Acot8, Adh1, Adrm1, Akap8l, Alad, Anapc13, Apoa2, Apoa4, Apoc3, Apoc4, Apoh, Atox1, Atp5f1e, Atp5mc3, Atp5me, Atp5mf, Atp5mj, Atp5mk, Atp5pd, Atp5pf, Atp5po, Atp6v1f,
Blvrb, Ccdc107, Ccl27a, Ccs, Cda, Ces1b, Ces1f, Ces2e, Chchd10, Chchd2, Chchd7, Chkb, Clpp, Cltb, Cox4i1, Cox5b, Cox6a1, Cox6b1, Cox6c, Cox7b, Cox8a, Coxfa4, Crat, Creb3l3, Cyb5a,
Cyp1a1, Cyp1a2, Cyp2b10, Cyp2c37, Cyp2c50, Cyp2d10, Cyp2d26, Cyp2d37-ps, Cyp3a11, Cyp4a10, Cyp4a14, Cyp4a31, D8Ertd738e, Dbi, Dcxr, Ddrgk1, Decr1, Dynlrb1, Ebpl, Ech1, Eci1, Ecm1, Eef1d, Eif1, Elob,
Endog, Ephx1, Erdr1x, Etfb, Exosc7, Fabp1, Fam98c, Fcf1, Fcna, Fdx1, Gadd45gip1, Gchfr, Gm10275, Gm10288, Gm13722, Gm15427, Gm29216, Gm7536, Gria3, Grk1, Gstt1, H2ac19, H2aj, Hint1, Hint2,
Hjurp, Hmgcl, Hsd17b8, Htatip2, Lamtor4, Lmbr1l, Mcee, Metap1d, Mettl26, Mgmt, Micos10, Mlycd, Mmadhc, Mpc1, Mpc2, Mrpl28, Mrpl58, Mrps16, Mrps24, Mrps34, Mrps7, mt-Co3, mt-Nd1, Mtrnr2l7, Mup-ps16,
Mup17, Mup19, Naca, Naxd, Ndufa1, Ndufa13, Ndufa2, Ndufa3, Ndufa6, Ndufa7, Ndufb11, Ndufb2, Ndufb3, Ndufb7, Ndufb9, Ndufs6, Ndufs7, Nlrp12, Nme1, Nme2, Nr1i3, Nrbp2, Ogfod2, Pcbd1, Pcp4l1,
Pctp, Pcyt2, Peg3, Pex11a, Pex16, Pgls, Plekhb1, Pnisr, Rbp4, Pomp, Pop5, Ppdpf, Prdx5, Psma7, Psmb1, Psmb3, Psmb6, Psmd4, Pttg1, Puf60, Rab24, Rabac1, Retsat, Rida, Rnaseh2c,
Rnf167, Romo1, Ropn1l, Rp9, Rpl13, Rpl13a, Rpl18, Rpl19, Rpl21, Rpl23, Rpl26, Rpl28, Rpl30, Rpl32, Rpl34, Rpl35rt, Rpl36, Rpl36al, Rpl36a, Rpl37a, Rpl37rt, Rpl38, Rpl41, Rpl7, Rpl8, Rps11,
Rps14, Rps15, Rps17, Rps18, Rps19, Rps26, Rps27, Rps27a, Rps27l, Rps28, Rps29, Rps6, Rps7-ps3, Rpsa, Sap30l, Sar1b, Scnn1a, Sem1, Slc16a11, Slc39a5, Snhg11, Sod1, Sos2, Spint2, Spp2,
Stard10, Swi5, Timm13, Tmem205, Tmem208, Tmem256, Tmem53, Tomm7, Tpt1, Trir, Tspo, Ttc36, Ttr, Uba52, Ubxn1, Uqcr10, Uqcr11, Uqcrh, Uqcrq, Use1, Usf2, Vkorc1, Vnn1, Ypel3

Down-regulated or lower (250):
AB124611, Abca1, Abcg1, Abhd12, Actn4, Adam17, Adam9, Aldh1b1, Ap2m1-ps, Api5, Aplp2, App, Arhgap18, Arhgef2, Arih1, Armh3, Arsg, Tat, Atf2, Atf6, Atp2b1, Atp6v0d2, Atp6v1a, Atp6v1b2, Axl,
Bgn, Bzw1, C3, C4b, C4bp, C8b, C9, Ccdc80, Ccr5, Cd180, Cd300a, Cd44, Cd53, Cd5l, Cd68, Cd84, Cdc42se2, Cdh2, Cerk, Cfh, Chtf8, Clec7a, Clic4, Cltc, Cmtm6,
Col14a1, Col1a1, Col1a2, Col3a1, Col4a1, Col6a2, Colgalt1, Copa, Cps1, Creb3l2, Csf1r, Csrp1, Ctnna1, Ctnnb1, Ctnnd1, Ctsb, Ctss, Cybb, Cyfip1, Cyth3, Dag1, Dck, Degs1, Dennd5a, Dhx9,
Dkc1, Dock1, Dock8, Dok2, Dse, Dynll2, Ece1, Eif4g1, Emilin1, Entpd1, Epb41l2, Erap1, Erlin1, Ern1, Esyt1, Fbxw11, Flna, Gabbr2, Galc, Galnt1, Gcn1, Gns, Golim4, Gpr137b, Gusb,
H2-Aa, H2-Ab1, H2-Q1, Hcfc1, Heg1, Hexb, Hpx, Hsd3b3, Hspg2, Ifi30, Igf2r, Igfbp3, Il13ra1, Il18bp, Iqgap1, Irf5, Itgal, Itgb1, Itgb2, Jak1, Kctd12, Laptm5, Lcn2, Lgals3, Lgals3bp,
Lgmn, Lpl, Lrp1, Ltbp1, Ly6e, Ly9, Lyn, Lyz2, Man2a1, Man2b1, Map4, Map4k5, Mapk1ip1l, Mfsd6, Mia2, Mmp14, Mob1a, Mpeg1, Msn, Msr1, Msrb3, Psap, Mug2, Myh10, Myh9,
Myo10, Myo1c, Naip2, Nat8f2, Ncf1, Nckap1l, Ncoa4, Nfam1, Nfic, Nfix, Nfkb2, Niban1, Nipa2, Ntrk2, Oxsr1, Pacsin2, Parvg, Pde4b, Pigr, Pik3ap1, Pik3cb, Pik3cd, Pkm, Plec, Plek,
Polr2a, Prkacb, Prkcd, Pros1, Ptpn11, Ptprc, Ptprg, Pum1, Qki, Rab31, Rapgef2, Rasa3, Rasgef1b, Rigi, Rassf4, Rnf44, Saa1, Saa2, Samd8, Scamp2, Scarb2, Scd1, Scd2, Sdcbp, Sec31a,
Siglec1, Sirpa, Slc11a1, Slc16a2, Slc26a1, Slc35e1, Slc38a4, Slc41a2, Slc43a2, Slc6a6, Slc7a8, Slfn2, Slfn5, Sntb1, Soat1, Sorbs1, Sorbs2, Xdh, Sparc, Spi1, Srebf1, Steap4, Syk, Tbc1d9b, Tbl1x,
Tbxas1, Tgm2, Themis2, Tlr2, Tm9sf4, Tmem164, Tmem86a, Tnfrsf1b, Tnrc18, Tns3, Lcp1, Tpcn1, Tpm3, Traf3, Trf, Unc93b1, Usp25, Vav1, Vcam1, Vcl, Vim, Vps13c, Wdr1, Zeb2, Zfp652
